Organism: Homo sapiens
Source: Enrichr library RNA-Seq Disease Gene and Drug Signatures from GEO
Set type: genes differentially expressed between conditions of a GEO RNA-seq study
Resource: http://www.ncbi.nlm.nih.gov/geo/

Up-regulated or higher (495):
JAM3, SERBP1, TMEM43, MT-CO1, RBFOX2, SSR3, PLS3, LASP1, HSPB1, MCFD2, NRN1, RPL31, USP9X, KITLG, HNRNPA1, FBN2, YBX1, CTSB, ATP5F1A, SNX9, CLMP, APP, EID1, DNAJC10, DSP,
TIMP3, PRSS23, DSTN, ARMCX2, EIF4A2, GLIPR1, ELL2, SERPINF1, MARCKS, CDH11, ITSN1, DBI, LAPTM4A, SNX3, MT-CO2, S100A4, AFF4, PEAK1, NCOA4, MTRNR2L12, DYNC1LI2, FERMT2, ITGB1, AHNAK, HMGB1,
SDC2, SPARC, JCAD, MYL9, IGFBP2, COL12A1, NUCKS1, SF3B1, CAPRIN1, PXDN, RPL6, CRIM1, RAI14, RHOB, COL6A3, SEC24D, OST4, EMP3, P4HA1, ATP5PO, GNB1, NARS1, PTPN11, CYBRD1, UBA52,
GABARAPL1, MYH10, EPRS1, NCKAP1, LIMA1, SERF2, CANX, AMOTL2, BZW1, YIPF5, GREM1, TM9SF3, RPL11, MTATP6P1, CLIC4, GFPT1, ANO6, MTRNR2L8, SYNCRIP, PDGFRB, USO1, CD44, ATP6V1E1, RECK, HNRNPUL2,
IQGAP1, PTP4A2, EIF4H, HIF1A, HSPA2, KDELR3, CAV1, RAB13, MMP1, AEBP1, CD109, CLTC, RTN4, RPL39, ANLN, BACH1, TMSB4X, KIF5B, FHL1, RPL21, MTPN, TIMP2, ANXA1, HECTD1, SPATS2L,
CNN3, YWHAZ, COPA, TOP2A, HNRNPC, PJA2, MMP2, NRDC, RPL10, RAP1B, RCAN1, LAMC1, TPM1, CRYAB, TRIM44, ATP2A2, TXNDC5, SRSF11, CCDC80, NFASC, CD59, ARID5B, YME1L1, BCLAF1, LOX,
BPNT2, SLC39A6, LDHA, MTDH, CITED2, NEFM, RCN1, COL3A1, VIM, MT-CYB, ARCN1, HMGN1, YWHAE, ANTXR1, EPS8, PALM2AKAP2, TARS1, CSNK1A1, TMED10, PRKAR1A, RPS27, PARVA, UGP2, STAT1, MYOF,
SETD7, RRBP1, HNRNPU, WNT5A, DAD1, FRMD6, RPS6, SSR1, GDI2, THBS1, TAF15, ATP5F1C, VMP1, PLPPR4, MASP1, MDK, HDLBP, COL16A1, SLC38A2, TPM3, FGF2, PPP1R3C, CORO1C, NTN4, ATF4,
CDK2AP1, SPOCK1, MRPS6, MAP4K4, DDX3X, NPTN, SBDS, ITGAV, CCN2, COL8A1, NID2, COL5A2, MXRA5, CTNNA1, TMEM119, EIF3A, SOD1, APPL2, CREB3L1, TMEM47, RIPK4, ARF4, COPB2, TNPO1, C12orf75,
SULF1, CXXC5, IPO5, CSTB, MYLK, SMAD3, MAGED2, YWHAH, SACS, RPL9, AKAP12, LDLRAD2, ROCK1, LMOD1, PRRX1, BIRC2, SPTBN1, PDE4DIP, MT-ND4, HNRNPH3, OSTC, STK17A, CRABP2, PPP1R12A, ANKRD11,
XPOT, CREB3L2, MT-ND3, VCL, ANXA2, UACA, TRIP12, EIF5, UBE2E3, ARPC2, MT-ND6, LMO7, CTNNB1, RPS8, CALU, TMEM59, PCOLCE, KPNB1, LUM, EIF4B, SYNE1, COL11A1, PRMT2, DLC1, RBM39,
PDIA6, TGFBI, ATP2B4, EIF4G2, SPCS3, MYL6, CAPZA1, ITPRID2, DHX9, PDIA3, CTSK, VPS35, RSU1, OLFM2, KDELR2, MOXD1, SRP14, TEAD1, SERINC1, PALLD, STC2, CXCL12, DCN, MTRNR2L1, HSPA5,
CD164, TRAM1, HNRNPH1, MT-ATP6, MAP1B, CALM2, HERC4, NPM1, FKBP9, MT-ATP8, COL6A2, CFL2, FBN1, SERINC3, RAD21, GNAS, MT-ND2, ARL1, ATP2C1, XRCC5, CCT6A, ZEB2, TPM4, TMEM167A, EMILIN1,
RABGAP1, MT-ND5, MSRB3, DKK3, ANXA6, RAD23B, PAPOLA, ATP5PF, CSDE1, VCAN, TTC3, MCL1, PPIA, IGFBP3, MCM3AP, INHBA, PAM, COPB1, CTHRC1, GOLIM4, PKD2, B2M, COL5A1, ARLN, GLG1,
MYL12A, CALD1, NOTCH3, HSBP1, ISLR, RHOA, CDC50A, FAM43A, TNC, TFPI2, PTTG1IP, ASPH, ADM, CAP1, SLC5A3, NEK7, JAK1, SUMO3, ADAMTS1, NBR1, SEC23A, TMEM263, DDX17, TRAK1, TMED2,
CYTH3, SEMA3C, CALM1, JAG1, XPO1, MORF4L1, HNRNPA2B1, GNG12, RPS18, COL1A1, CDC42EP3, HSP90AA1, COL1A2, ID2, FAT1, SRSF1, ALPK2, HMGA2, TNFRSF10D, FAM114A1, LPAR1, MBNL1, RPL32, CAPN2, SLC8A1,
PRRC2C, NES, FARP1, THY1, KRTAP1-5, GLS, RPS13, POFUT2, LMAN1, DYNC1I2, TPM2, MATR3, ELN, FBLN5, CDC42, PRRX2, BMERB1, MYO1B, PDGFRA, CCT8, CSRP2, YAP1, FSTL1, DKK1, ZFAND5,
MORF4L2, ACTA2, MACF1, ACTR3, SCRN1, ACTR2, COL5A3, TPT1, ZNF664, GARS1, HNRNPA3, UQCRC2, CYP1B1, TSLIG3A, RPL35, RPL19, SMARCE1, RPS3A, MT-CO3, NUCLEOLIN, DDX5, ENAH, SON, THRAP3, AP000769,
POSTN, SEC31A, ARHGEF12, HSPA8, RPS23, FLT1, MFGE8, DCBLD2, DYNC1H1, LTBP2, RPL29, SGCB, CKB, TWSG1, RPS4X, IGFBP4, RPS15, PICALM, PDCD6IP, GPX8, IL6ST, EMILIN2, ADAM9, IPO7, ITGBL1,
YWHAQ, PAFAH1B1, ARMCX3, DYNLL1, HAPLN3, LTBP1, SEC22B, HNRNPK, TGM2, DDAH1, SET, DDR2, RBM25, ZC3H11A, ZFR, ITGA1, RND3, DST, NREP, RAB23

Down-regulated or lower (498):
AC004231, AC010970, ACTC1, ACTG1, ACTG2, ACTN1, ACTN4, ACTR1A, ADAM12, ADAM19, ADAMTSL1, ADGRE5, ADRM1, AGRN, AHCY, AHNAK2, AKR1B1, AKT1, ALDOA, ALYREF, ANGPTL4, ANKRD52, ANPEP, AP1B1, AP2A1,
AP2S1, APCDD1L, APLP2, ARF1, ARF5, ARFGAP1, ARHGAP23, ARHGDIA, ARHGEF17, ARL6IP4, ARPC1B, ARPC4, ARPC5L, ATAD3A, ATG101, AURKAIP1, BAG6, BCAP31, BCAR1, BEX1, BGN, BOP1, BRMS1, BSG, C3,
CALR, CAPN1, CARHSP1, CAVIN1, CCDC85B, CCL2, CCN1, CD151, CD276, CD320, CD63, CD81, CD99, CDC20, CDC25B, CDC42EP1, CDKN1A, CEMIP, CENPB, CERCAM, CFL1, CHCHD2, CHI3L1, CHMP1A, CHPF,
CHPF2, CLDN11, CLIC1, CLUH, COL18A1, COL4A2, COLGALT1, COTL1, CPA4, CSPG4, CSRP1, CTSD, CTSL, CYC1, DAPK3, DBN1, DBNL, DDB1, DDX56, DHCR24, DNAJC5, DOK1, DRAP1, DUSP1, DUSP5,
DVL1, ECE1, ECHS1, EEF1B2, EEF1D, EEF1G, EEF2, EFHD2, EHD1, EHD2, EIF3B, EIF3D, EIF3F, EIF3G, EIF3I, EIF4A1, EIF5A, EIF5B, EMC10, ENG, ENO1, ENPP2, EPHA2, EPN1, ERCC2,
ERGIC1, EZR, F3, FADS2, FASN, FAU, FBLIM1, FBLN1, FGFRL1, FHL2, FKBP8, FLNA, FLNB, FLNC, FN1, FOSL1, FSCN1, FSTL3, FTH1, FTL, FXYD5, G6PD, GANAB, GAPDH, GAS6,
GATAD2A, GCN1, GDI1, GFPT2, GJA1, GNB2, GPAA1, GPC1, GPI, GPRC5A, GPX1, GRINA, GRN, GSN, GSTO1, GSTP1, H2AX, HBEGF, HCFC1, HDAC7, HDGF, HEG1, HGS, HINT1, HK1,
HLA-A, HLA-C, HLA-E, HM13, HMGA1, HMOX1, HOMER3, HSPA1A, HSPG2, ID3, IER2, IER3, IFI6, IFITM3, IGFBP5, IGFBP6, IGFBP7, IL11, INF2, INTS1, IRAK1, ISG15, ITGA11, ITGA3, ITGA5,
JPT1, JUND, KCNG1, KDELR1, KIF1C, KIFC3, KRT18, KRT19, KRT34, KRTAP2-3, LGALS1, LGALS3BP, LMAN2, LMCD1, LMF2, LMNA, LMNB2, LONP1, LOXL1, LOXL2, LRRC59, LRRC75A, LSM4, MAGED1, MALL,
MAP2K2, MAP2K3, MAP7D1, MAPKAPK2, MARCKSL1, MARVELD1, MAZ, MBD3, MBOAT7, MCM5, MCM7, MCRIP1, MDH2, MEST, METRNL, MFSD12, MGAT1, MGAT4B, MICALL1, MIF, MLF2, MMP14, MOK, MRC2, MT2A,
MTCH1, MVP, MX1, MXRA8, MYADM, MYBL2, MYDGF, MYH9, MYO1C, MYO9B, NAA10, NACC1, NCLN, NCOR2, NDRG1, NDST1, NDUFA11, NDUFB11, NECTIN2, NIBAN2, NME1, NME2, NNMT, NOC2L, NOP56,
NOTCH2, NPLOC4, NT5DC2, NUCB1, NUDC, OAZ1, ODC1, OGFR, P3H3, P4HB, PA2G4, PACS1, PCBP2, PDLIM1, PENK, PES1, PFKP, PFN1, PGAM1, PGK1, PHLDA2, PHLDA3, PIEZO1, PIGT, PKD1,
PKM, PKN1, PLAUR, PLEC, PLEKHO1, PLIN3, PLK1, PLOD1, PLP2, PLXNA1, PLXNB2, PNP, PODXL, POLD2, POLR2A, POLR2E, POLR2L, PPIF, PPP1CA, PPP1R14B, PPP1R18, PPP2R1A, PPP4C, PRDX2, PRDX6,
PRELID1, PRMT1, PRPF8, PRRC2A, PRRC2B, PSAP, PSMA7, PSMB3, PSMD13, PSMD2, PSMD3, PTBP1, PTGS2, PTMS, PTOV1, PTPRF, PTX3, PUF60, PVR, PXN, PYGB, QSOX1, RAB11FIP5, RAB1B, RAB34,
RABAC1, RABL6, RACK1, RANGAP1, RCN3, RHOC, RNPS1, RP11-572P18, RPL12, RPL13, RPL13A, RPL17, RPL18, RPL18A, RPL23, RPL23A, RPL24, RPL27, RPL28, RPL36, RPL36A, RPL36AL, RPL37A, RPL38, RPL3P4,
RPL7, RPL7A, RPL8, RPL9P8, RPLP0, RPLP1, RPLP2, RPS10, RPS11, RPS12, RPS15A, RPS16, RPS17, RPS19, RPS2, RPS20, RPS21, RPS24, RPS27A, RPS28, RPS29, RPS3, RPS5, RPS9, RPSA,
RRP7A, RTL8C, RUVBL2, S100A16, S100A6, SACK1G, SBF1, SCAF1, SCARF2, SCUBE3, SDC1, SDC3, SEC61A1, SEC61G, SEMA7A, SERINC2, SERPINE1, SERPINH1, SF1, SH3BGRL3, SH3GL1, SHISA5, SLC16A3, SLC1A5, SLC25A1,
SLC25A3, SLC25A6, SLC4A2, SLC52A2, SLC7A1, SMTN, SNRPB, SNX17, SOD2, SOD3, SPHK1, SQSTM1, SRGN, SRRM2, SSR2, SSR4, ST3GAL1, STOML2, STUB1, SZRD1, TACC3, TAGLN, TAGLN2, TALDO1, TAX1BP3,
TBX2, TENM2, TGFB1, THOP1, TIMP1, TK1, TKT, TLE5, TLN1, TM4SF1, TMED3, TMED9, TMEM158, TMEM259, TMSB10, TNFRSF12A, TNIP1, TNPO2, TOR4A, TPI1, TRAF4, TRIM28, TSPAN4, TSPO, TTYH3,
TUBA1A, TUBA1B, TUBA1C, TUBB, TUBB2A, TUBB3, TUBB4B, TUBB6, TUFM, U2AF2, UBA1, UBB, UBC, UBE2S, UCHL1, UQCRC1, VASN, VASP, VCP, WDR1, WNT5B, YKT6, ZYX

Gene list: Trisomy 21 Fetal Fibroblasts GSE55504
Study: GSE55504
